Organism: Mus musculus
Source: Enrichr library HDSigDB Mouse 2021
Set type: gene signatures collected for Huntington's disease research
Resource: https://www.hdinhd.org/

Genes (39):
- Dcc (DCC netrin 1 receptor)
- Chuk (conserved helix-loop-helix ubiquitous kinase)
- Zfp957 (zinc finger protein 957)
- Pdp1 (pyruvate dehydrogenase phosphatase catalytic subunit 1)
- Dab2 (disabled 2, mitogen-responsive phosphoprotein)
- Pde4d (phosphodiesterase 4D, cAMP specific)
- Gprasp1 (G protein-coupled receptor associated sorting protein 1)
- Ankrd63 (ankyrin repeat domain 63)
- Mcts2 (malignant T cell amplified sequence 2)
- Mast3 (microtubule associated serine/threonine kinase 3)
- Chpf (chondroitin polymerizing factor)
- Sdf2l1 (stromal cell-derived factor 2-like 1)
- Dnajb5 (DnaJ heat shock protein family (Hsp40) member B5)
- Stard8 (StAR related lipid transfer domain containing 8)
- Bscl2 (BSCL2 lipid droplet biogenesis associated, seipin)
- Dnajb1 (DnaJ heat shock protein family (Hsp40) member B1)
- Rtn4r (reticulon 4 receptor)
- Wfs1 (wolframin ER transmembrane glycoprotein)
- Ears2 (glutamyl-tRNA synthetase 2, mitochondrial)
- Slmap (sarcolemma associated protein)
- Camkk1 (calcium/calmodulin-dependent protein kinase kinase 1, alpha)
- Shc2 (SHC (Src homology 2 domain containing) transforming protein 2)
- Hspa1a (heat shock protein family A (Hsp70) member 1A)
- Tfeb (transcription factor EB)
- Enpp6 (ectonucleotide pyrophosphatase/phosphodiesterase 6)
- Myl4 (myosin, light polypeptide 4)
- Cpne5 (copine V)
- Ewsr1 (Ewing sarcoma breakpoint region 1)
- Rdx (radixin)
- Plekha2 (pleckstrin homology domain containing A2)
- Htt (huntingtin)
- Prrt3 (proline-rich transmembrane protein 3)
- Itpr1 (inositol 1,4,5-trisphosphate receptor 1)
- Lzts3 (leucine zipper, putative tumor suppressor family member 3)
- Apoe (apolipoprotein E)
- Gpt (glutamic pyruvic transaminase, soluble)
- Camkk2 (calcium/calmodulin-dependent protein kinase kinase 2, beta)
- Cryab (crystallin, alpha B)
- Synpo (synaptopodin)

Gene set: Differentially Expressed Proteins In Cortex Of 10 Mon HD Q175 Mice Vs Q20 PXD005485
